Organism: Homo sapiens
Source: Enrichr library LINCS L1000 Chem Pert
Set type: genes differentially expressed after treatment with a drug or compound
Resource: https://clue.io/

Up-regulated or higher (100):
- APOOL (apolipoprotein O like)
- EMG1 (EMG1 N1-specific pseudouridine methyltransferase)
- CORO1A (coronin 1A)
- KIT (KIT proto-oncogene, receptor tyrosine kinase)
- WASHC3 (WASH complex subunit 3)
- PNLIPRP2 (pancreatic lipase related protein 2 (gene/pseudogene))
- MTERF3 (mitochondrial transcription termination factor 3)
- NUDCD3 (NudC domain containing 3)
- PSG3 (pregnancy specific beta-1-glycoprotein 3)
- PAGR1 (PAXIP1 associated glutamate rich protein 1)
- DHRS12 (dehydrogenase/reductase 12)
- FOXC2 (forkhead box C2)
- LAMA3 (laminin subunit alpha 3)
- MYCBP (MYC binding protein)
- RAB11B (RAB11B, member RAS oncogene family)
- IGHM (immunoglobulin heavy constant mu)
- DNAH3 (dynein axonemal heavy chain 3)
- CA12 (carbonic anhydrase 12)
- ARL4C (ARF like GTPase 4C)
- MELK (maternal embryonic leucine zipper kinase)
- AHCYL2 (adenosylhomocysteinase like 2)
- NOTCH1 (notch receptor 1)
- NPY (neuropeptide Y)
- SKIC2 (SKI2 subunit of superkiller complex)
- GNAQ (G protein subunit alpha q)
- GBP2 (guanylate binding protein 2)
- GADD45A (growth arrest and DNA damage inducible alpha)
- ZNF451 (zinc finger protein 451)
- CD58 (CD58 molecule)
- APOE (apolipoprotein E)
- CA4 (carbonic anhydrase 4)
- ST3GAL6 (ST3 beta-galactoside alpha-2,3-sialyltransferase 6)
- CPOX (coproporphyrinogen oxidase)
- ESR1 (estrogen receptor 1)
- DPT (dermatopontin)
- RIPOR1 (RHO family interacting cell polarization regulator 1)
- UBE2C (ubiquitin conjugating enzyme E2 C)
- ANGPT2 (angiopoietin 2)
- FBXL12 (F-box and leucine rich repeat protein 12)
- CCND2 (cyclin D2)
- ASGR2 (asialoglycoprotein receptor 2)
- KCNJ13 (potassium inwardly rectifying channel subfamily J member 13)
- ACOX1 (acyl-CoA oxidase 1)
- CRISP1 (cysteine rich secretory protein 1)
- PLS1 (plastin 1)
- CTRB2 (chymotrypsinogen B2)
- AK2 (adenylate kinase 2)
- COPS8 (COP9 signalosome subunit 8)
- KCND3 (potassium voltage-gated channel subfamily D member 3)
- NAXD (NAD(P)HX dehydratase)
- ABCC8 (ATP binding cassette subfamily C member 8)
- SMARCA4 (SWI/SNF related BAF chromatin remodeling complex subunit ATPase 4)
- NUP62 (nucleoporin 62)
- DOCK2 (dedicator of cytokinesis 2)
- ANGEL2 (angel homolog 2)
- CRYGA (crystallin gamma A)
- KIR3DL1 (killer cell immunoglobulin like receptor, three Ig domains and long cytoplasmic tail 1)
- CHRDL1 (chordin like 1)
- GYG2 (glycogenin 2)
- TEF (TEF transcription factor, PAR bZIP family member)
- NR2F6 (nuclear receptor subfamily 2 group F member 6)
- CCDC144A (coiled-coil domain containing 144A)
- FBXO24 (F-box protein 24)
- ABI2 (abl interactor 2)
- RARB (retinoic acid receptor beta)
- CACNA1D (calcium voltage-gated channel subunit alpha1 D)
- TCP11L1 (t-complex 11 like 1)
- KANSL1L (KAT8 regulatory NSL complex subunit 1 like)
- ABCC6 (ATP binding cassette subfamily C member 6)
- COL1A1 (collagen type I alpha 1 chain)
- ARHGAP28 (Rho GTPase activating protein 28)
- CIB2 (calcium and integrin binding family member 2)
- DSG2 (desmoglein 2)
- CLCN7 (Cl-/H+ antiporter 7)
- CXCL11 (C-X-C motif chemokine ligand 11)
- PMPCA (peptidase, mitochondrial processing subunit alpha)
- CUL4B (cullin 4B)
- TMEM97 (transmembrane protein 97)
- CD4 (CD4 molecule)
- PTK2B (protein tyrosine kinase 2 beta)
- PROS1 (protein S)
- ITGB3 (integrin subunit beta 3)
- CDK1 (cyclin dependent kinase 1)
- HDAC6 (histone deacetylase 6)
- CCNA1 (cyclin A1)
- EP400 (E1A binding protein p400)
- CCND1 (cyclin D1)
- ABCD1 (ATP binding cassette subfamily D member 1)
- CMAS (cytidine monophosphate N-acetylneuraminic acid synthetase)
- AOX1 (aldehyde oxidase 1)
- CD3E (CD3 epsilon subunit of T-cell receptor complex)
- GNAI3 (G protein subunit alpha i3)
- CREG1 (cellular repressor of E1A stimulated genes 1)
- ZNF586 (zinc finger protein 586)
- HIC2 (HIC ZBTB transcriptional repressor 2)
- AP2B1 (adaptor related protein complex 2 subunit beta 1)
- AMZ2 (archaelysin family metallopeptidase 2)
- ALDH7A1 (aldehyde dehydrogenase 7 family member A1)
- CNNM3 (cyclin and CBS domain divalent metal cation transport mediator 3)
- DKC1 (dyskerin pseudouridine synthase 1)

Down-regulated or lower (37):
- ARHGAP25 (Rho GTPase activating protein 25)
- ARL2BP (ARF like GTPase 2 binding protein)
- BAHCC1 (BAH domain and coiled-coil containing 1)
- BCL10 (BCL10 immune signaling adaptor)
- CASP3 (caspase 3)
- CD55 (CD55 molecule (Cromer blood group))
- CDC14A (cell division cycle 14A)
- CDKN1C (cyclin dependent kinase inhibitor 1C)
- CEP104 (centrosomal protein 104)
- CRB1 (crumbs cell polarity complex component 1)
- CROCC (ciliary rootlet coiled-coil, rootletin)
- CYB561 (cytochrome b561)
- DDX3X (DEAD-box helicase 3 X-linked)
- DMAC2L (distal membrane arm assembly component 2 like)
- DTNA (dystrobrevin alpha)
- DYRK1B (dual specificity tyrosine phosphorylation regulated kinase 1B)
- EPHB2 (EPH receptor B2)
- FGA (fibrinogen alpha chain)
- FZD1 (frizzled class receptor 1)
- GABRP (gamma-aminobutyric acid type A receptor subunit pi)
- GNAT1 (G protein subunit alpha transducin 1)
- GNL2 (G protein nucleolar 2)
- GNPDA1 (glucosamine-6-phosphate deaminase 1)
- H3C8 (H3 clustered histone 8)
- HAVCR1 (hepatitis A virus cellular receptor 1)
- HLA-DMA (major histocompatibility complex, class II, DM alpha)
- JMJD6 (jumonji domain containing 6, arginine demethylase and lysine hydroxylase)
- JPT2 (Jupiter microtubule associated homolog 2)
- KNG1 (kininogen 1)
- LINC01565 (long independently transcribed non-coding RNA 1565)
- NTRK2 (neurotrophic receptor tyrosine kinase 2)
- NUSAP1 (nucleolar and spindle associated protein 1)
- PCM1 (pericentriolar material 1)
- PREPL (prolyl endopeptidase like)
- PTGDR (prostaglandin D2 receptor)
- RECK (reversion inducing cysteine rich protein with kazal motifs)
- SH3BP5 (SH3 domain binding protein 5)

Set: CPC008 PC3 6H-trichostatin a-10.0
